# ARTN

Organism: Homo sapiens
Source: Harmonizome dataset CM4AI KOLF21J CRISPRi Gene Perturbation Atlas
Set type: gene perturbation
Association: gene-gene perturbation associations by differential expression of gene A following perturbation of gene B
Measurement: gene expression by RNA-seq

artemin. The protein encoded by this gene is a member of the glial cell line-derived neurotophic factor (GDNF) family of ligands which are a group of ligands within the TGF-beta superfamily of signaling molecules. GDNFs are unique in having neurotrophic properties and have potential use for gene therapy in neurodegenerative disease. Artemin has been shown in culture to support the survival of a number of peripheral neuron populations and at least one population of dopaminergic CNS neurons. Its role in the PNS and CNS is further substantiated by its expression pattern in the proximity of these neurons. This protein is a ligand for the RET receptor and uses GFR-alpha 3 as a coreceptor. Multiple transcript variants encoding different isoforms have been found for this gene. [provided by RefSeq, Oct 2008] (NCBI Entrez Gene Database, 9048)

Increased expression (660):
ITGA8, LMX1A, CFAP100, C5orf58, S1PR1, TMEM225B, ASTL, ST6GALNAC2, AADACL3, PCDHGB1, CASR, MYO16, TUBB1, NMBR, PRSS50, SULT1A3, GPR22, CSAG3, TECTB, SPMAP2L, SGCG, FGF8, SCNN1G, HKDC1, TNS1-AS1,
CD164L2, GPNMB, CAMK2A, ACKR3, PTGDS, WNT3A, ITGBL1, BSND, PCDHB7, PGAM2, EPPIN, TMEM151A, CEP295NL, HSD3B2, FOSB, FETUB, MAGEB17, PAX2, OLIG1, GSTM5, SSTR1, OR10A2, FNDC8, LRRC43, CLRN2,
SOX1, ELF4, SLFN11, HLF, CFHR3, NDRG1, TSSK4, GPR6, MS4A6E, HBA2, SPDYE6, CALHM1, EQTN, SLC6A3, BTNL3, SLC46A3, ZNF132, SLC46A1, SHOX2, OR56A3, SLC5A9, SCN2B, SLC26A1, NXNL1, SLC26A7,
GPR55, VTN, TNR, HPX, OR6J1, LGALS2, NRGN, ASCL5, ASCL3, NLRP6, NLRP5, MMP20, OR14A2, TCN1, KRT78, CRYGN, NAA11, VPREB3, SULT6B1, PITX2, NWD1, IL23R, GAD1, GPT, EBI3,
SLC22A9, NMUR1, PRR22, LDHC, HMX3, PSD2, ZAP70, PF4V1, SDSL, CLCA4, COL22A1, CYP2C19, RNF222, ADGB, POTEJ, SLC39A4, ADGRF5, CARNS1, TAL2, SCN3A, DDX4, TDRD6, CD80, RGPD4, LRRIQ4,
COPZ2, A1CF, TMPRSS12, SLC34A3, HTR4, ANKK1, LRRC38, OR10G4, PAEP, SLC28A1, CLEC19A, TMIGD2, PLAAT2, LGALS12, LRRC25, ALPG, RBM46, FGFBP2, RGS8, GPR62, KLK6, MUC7, SEPTIN4, HTD2, C1QTNF1,
GPRASP3, EXOC3L4, LRRK2, CACNG2, TSPAN19, PLAAT4, DEPP1, NR0B1, OR10AG1, TMOD4, PRDM7, PI3, OR52E4, OTOP2, GIPR, LMNTD1, SIGLEC15, SLC25A2, TTR, MLANA, TG, LENEP, UTS2B, LRRC71, GBP4,
AKR7A3, LTF, ZAR1, PRTN3, ITGB7, PIRT, ZCCHC12, SPINK9, SNX31, AGA-DT, CIMAP1B, ACP7, TNFRSF1B, SERTM2, FAM209A, TBXA2R, STPG3, TBC1D3I, LOC124901449, RRAD, LRTM3, CATSPERH, LRRC24, SLC6A13, C16orf78,
SAXO5, CPA4, RHOXF2, CIROZ, TEX29, PIK3CG, LHFPL7, LAMB4, KISS1, H2BC3, WDR97, BHLHA9, CNGB3, ESPNL, OPTC, CABCOCO1, CXCL17, CHI3L2, CLIP4, CLEC18C, CFAP276, PCDH20, VWA3A, LAMB3, GFRA1,
KANK3, HEPHL1, KCNMB1, IKZF3, FPGT, IQCJ, FBXW11, ZSWIM5, ZBTB5, POLR1D, CLCN5, SLCO4A1, ARG1, DYNC1I2, PTPRM, DNASE1, CNPPD1, APOO, CABIN1, MARS1, PHF13, TTLL2, THEM6, LECT2, SPATA32,
SMIM24, ZNF12, CLPSL1, LRRTM2, SLC47A2, PPP2R5B, ZNF75D, MORN4, RASGRF2, BET1, CYC1, PDE3B, CCL26, ETF1, TNFRSF10C, GPR137, CALU, PRKCB, NDC1, ELAVL1, UNC79, PPME1, ZNF222, PSMD2, ASCC3,
SMG9, GNB2, SPATA45, STX1B, KCNJ8, MST1R, EIF4H, GPR153, ADAM9, CD177, ASB14, TMEM151B, LSM4, SHD, TNFSF13B, SERPINA10, B3GNT8, TMEM33, ERGIC2, NOTCH1, BBS9, RANBP3L, CFAP126, ZNF14, FER,
ILF3, PRDM5, ARIH2, RUSC1, NAF1, LOC730098, MECOM, BANK1, FOXK2, RECQL5, PDPN, SPHK2, GCNT4, CLEC2D, RDH13, WDR33, ANKRD11, RMND5A, SPAG7, ZNF33A, WIPF3, KHDC1, SRP9, PGLYRP1, CP,
PTDSS1, KIAA1217, DIS3, DENND1A, C19orf47, MTFR1L, GRHPR, TMEM179, RMDN2, NOP16, CEMIP, DDTL, TEX14, FAM91A1, AQP11, LSM12, CNOT10, GPBP1L1, TPPP2, DOCK9, PDCD6IP, SLC23A2, ITGB5, MVB12B, TSLIG2,
KDM2B, STIM1, RBMS1, ABCB1, ASIC2, PDPK1, PYROXD2, RNASEH2C, PROZ, SULT4A1, TRIM62, GUSB, C1orf94, TNFRSF1A, RIC8B, RASGRP2, PRIM2, STAT5B, REXO2, SLX4IP, SLC29A2, SOX21, ARFGAP1, KDM8, COX7C,
GNAI3, CDH11, CLEC4G, ZFHX2, NIT2, NUBP1, IL27RA, ZNF83, CHKA, CAPRIN1, CCNT1, SLC9A9, NAV1, SEMA3C, UBXN6, ARID4B, NSF, TMEM232, CHSY3, TMEM17, STXBP6, SRRT, CYP26B1, NINL, FAM162B,
SEMA3B, CNOT9, CLUL1, TMEM35A, ENTREP1, NAT9, CPLX2, CYFIP2, ELAC2, NEXMIF, PAQR9, H2BC5, SEPTIN6, SELENOO, DNAAF4, EEF1AKMT1, EEF1A1, NKX6-2, CASTOR2, SEPTIN2, EHMT1, ABI2, USF3, PECR, TAGLN,
LRRC8C-DT, LPCAT1, GCNT7, DLGAP4, RAD9B, NR1D2, C17orf114, KDM1A, CRIPTO, EIF4A3, HYCC1, CDC42EP4, SAMD4A, SHANK1, ZCCHC24, VGF, PPP3CA, POFUT3, NKIRAS2, GPCPD1, PDF, SF3B2, ADD2, C9orf40, SLC35E2B,
TSEN2, IK, TMEM106A, STRAP, APOBEC3A, ANO1, NBPF15, NBPF14, NBPF10, ASRGL1, CRADD, PPP1R17, ATG3, RNF208, TMEM31, ZNF223, TGIF1, AKR7A2, SUCLG2, TMEM242, NFIA, CCN1, ATP5F1B, TOGARAM1, SLC38A2,
FRYL, UNC93A, LDB3, ADGRG6, GLUL, CAPN5, FKBP5, RCAN1, HIGD2B, KIF13A, PIP4P2, VPS26A, UBE2H, TNFRSF10B, ANKUB1, ROM1, ZNF185, MTERF2, PAQR8, SNTB1, ROBO2, ECHDC1, MKI67, KCNIP1, MAPK8IP2,
ARRDC3, RFC3, GALNT12, RDH11, ADM2, DDX10, CORO1C, USP22, TBCB, BAG6, MACF1, ARMC6, COL8A2, MCTP2, TMSB10, ZNF674, TMEM53, ZNF711, DRAM2, OLFM3, PAPPA2, PGAP3, SNAP29, ATP1B1, ORAI3,
RAP1GAP2, ZNF385C, FNDC7, MEF2A, CENPV, MAFB, ETV2, DEF8, ADAMTS19, GRN, ATP1A4, CD37, ATG4C, GMPR2, FNDC3B, INTS8, ANKRD40, EMC6, CACUL1, POLR1E, TMEM184B, NCK1, OGFOD1, RNF38, CREB1,
VCL, RDH10, SMG6, SLCO1C1, POLQ, SYNRG, DTNA, ERLIN1, NDUFAF6, NDUFAF5, GLMN, PADI4, ANXA3, CHML, SLIT1, LPA, CORO6, IFT57, ZNF644, KCTD8, ANXA5, ZNF292, NAV3, EFHC1, JTB,
STK16, UBL5, PXMP2, GPBP1, FNBP4, PALM, TTI1, TNRC6B, CHRNG, JAG1, BCL6B, AHDC1, ASF1A, ACTG1, CEP63, ANKRD6, ACSF3, CTNNA2, PLEKHG4B, FAM222B, CDK5RAP1, GZF1, BRWD1, TRANK1, PKNOX1,
MED13L, FEN1, ERAS, GOSR1, IL21R, ZNF548, SALL1, SALL4, RAB22A, TMEM14B, ZFPM1, RTKN2, TIGD5, VPS29, OTUB1, TTC39B, NHERF1, FDX1, MICALL1, CLPX, CASP3, MANEA, SKAP1, AXL, MAPK8IP3,
NRAS, KRT19, SLC16A1, ROR1, CLK1, UCP3, CMTM6, AFAP1, SUFU, ANKRD18A, YTHDF2, RAB1B, NUP160, TMEM108, LACC1, GCDH, TRIM10, HAVCR2, BDH2, HEATR6, EBF3, FIP1L1, C4orf46, ENOPH1, SYDE1,
DACT3, PHC1, SRGAP2C, TMTC3, ECEL1, ZCCHC14, CAMKMT, IDH1, ACSL1, HS6ST1

Decreased expression (1000):
TSLIG3C, PCDH19, CBFA2T3, ABCC3, PLCL1, DPEP3, NLRP7, APOA1, DENND6B, NOL3, EPHX4, HCRTR1, KLHL34, PRB3, C1orf167, SIM1, H4C1, SPDYE21, RPS21-DT, CFAP144, COLGALT2, SMOC1, PCDHA9, GDF15, PJVK,
OSMR, RFX4, TMEM222, NCOA4, CCAR1, UNG, KLRB1, TP53BP2, TNIK, MED7, APLF, USP44, EMC2, FTSJ1, ATP5IF1, PSMD9, TMEM165, SCTR, KBTBD12, PHACTR1, MEF2B, UBA2, DERL1, DCLK3, F8A1,
ASB18, GHRL, TBC1D9, RBMX2, GNG5, INTS4, DCC, TRIP11, MGST2, TRMT10B, DCAF15, MYD88, SEMA5B, SETD9, KCNN3, PCNT, TBC1D8B, ESCO1, SIRPA, GRK3, SKIDA1, GPT2, ANKLE2, RPLP2, ZNHIT1,
DAB2IP, DHX58, ENC1, LPCAT3, TPD52L1, ERAL1, MRPL21, PPM1A, CLBA1, ACADSB, GADD45GIP1, ELL2, MRPL20, HECTD4, FSBP, FGFR3, GARRE1, PHOX2B, GAGE12C, RFPL4AL1, KRTAP2-3, KRTAP2-2, KRTAP2-1, OR52N1, GALNTL5,
ALPP, GOLGA8T, GOLGA8M, GOLGA8J, OR1S1, PSMB6, ZNF831, SLC17A1, SLC17A3, DRC7, IL18RAP, KRTAP1-3, KRTAP1-5, MAP1A, WNT2, WNT1, LRRN4, WNT6, ADAM18, C2orf81, GAS2L2, KRTAP26-1, CASQ2, GPRC6A, TBKBP1,
OTP, KRT39, KRT31, KRT35, KRT37, IL20, IL24, OPN1MW, PLA2G2D, OR8J2, OR8J3, MRGPRD, SERPINB7, GPR148, LMAN1L, FOXF2, RBPJL, ALG2, PDX1, GOLGA6L6, KRTAP3-2, KRTAP3-3, KRTAP3-1, KRT33A, DEFB132,
NKX6-3, KRTAP10-7, KRTAP10-3, KRTAP10-2, SLC25A34, OR13G1, ORM1, TRMT44, HMGB4, CLEC1B, SPRR3, CYTH4, DCN, PRAC2, RFPL4B, RFPL4A, RGS4, CD28, PSG8, PSG9, PSG7, PSG2, CXorf49B, LHX3, OR5B3,
OR4D5, IGLL1, IGLL5, HOXA9, CTSL, ZIM3, OTOP1, OTOP3, LYZ, SVOPL, PRSS38, DLX1, DLX2, XIRP1, SI, DEFA3, SIGLEC16, SIGLEC11, KIFC2, PLA2G12B, HS6ST3, FCRL2, FCRL3, C7orf33, KBTBD3,
RBM24, TH, SULT1E1, ITGB6, AICDA, TAAR6, TAAR1, TAAR2, TAAR9, TAAR8, UVSSA, CTXN1, OR51S1, C8A, C8B, ANTXRL, HLA-DQA2, UTS2R, TBX2, TBX1, OR4K13, LRRC15, LRRC10, CHRNA6, CHRNA1,
RELT, ZNF596, KRTAP17-1, TTC16, EPGN, CATIP, PATE4, SLC22A24, HOPX, RGCC, CDK20, LOC102723971, SEC14L3, IL1B, COMP, ISL2, ISLR, CCL15, CCL16, CCL19, SERPINA3, SERPINA6, ANP32D, PRR23B, MUC17,
LMOD2, EVPLL, NUPR1, FOXE3, SCGB1D1, SCGB1D2, SCGB1D4, PCDHGA4, DRD2, DRD1, TTC9B, ODF1, TLR10, CGB1, CGB2, ZNF735, NDNF, IL33R, IL36R, MRAP, PRR9, OR10Z1, CLEC4M, CLEC4E, APOC4,
APOC3, PAGE1, BECN2, TCP11X2, CPA5, SH2D4B, C11orf16, SERINC4, NPFFR1, TRADD, HOXD1, HOXD3, TNP1, SPO11, KLHL40, ERICH6B, IGFALS, PRM1, RNASE13, KLF2, RTBDN, DNAJC18, EVX2, DUOX2, CYP1A2,
OR7E24, OR10R2, OR11L1, NOX1, ANKRD66, GCOM1, CTAGE1, DEFB107A, HHATL, SPATA31A1, KNCN, AQP9, POM121L12, SPANXN2, CTAG1A, KLHL6, SERPINB11, OR8B12, TESPA1, POF1B, CST7, CSTA, LRTM2, SUPT20HL1, EDN2,
SLC14A1, IGFL1, LCE6A, OR10J4, GHDC, DPT, HAMP, YDJC, MRGPRE, SOWAHA, LCN6, KRTAP19-1, KRTAP19-6, KRTAP19-4, KRTAP19-5, MYF5, OR52L1, FNDC9, KRT9, TFAP2B, PCDHGB4, ZNF366, VAX1, APOF, CABP7,
CABP2, STBD1, WFIKKN2, OR6C74, KIR3DL3, OR2T10, OR2T11, KRTAP6-3, ESAM, MAGEA11, KRT13, GNG8, ACVR2B, CYBB, HSF4, FCN3, SPRN, ZMYND10, OR4B1, SCGB2A1, SCGB2A2, ZNF676, OR1B1, PRSS54, ARL14,
MCF2, ACSM4, HEMGN, C9orf50, ITLN1, ZXDA, SUN5, FAM25C, C5AR2, OR51F1, OR51F2, RBSN, PLGLB2, DDX1, NRBP1, USP17L1, OR2V1, OR2AP1, POTED, DCSTAMP, GPR45, GPR42, FUT5, MAGEA9B, MT1B,
OR1J1, AQP10, PATE1, RNF223, RNF224, FGF17, OR56B4, OR56B1, APOL4, LAMP3, FAM227B, TRPM2, CD84, GALNT15, SPACA5B, PIK3R6, TUBAL3, TSKS, DUOXA2, ABCD1, ABCD2, BIN3, TIMM50, MSLN, CIB3,
LRRC30, PTPN1, TMEM156, TMPRSS15, LYZL4, ST18, IFNK, TGM3, TGM7, OR10G9, XCR1, GREM2, ANXA8, HEPACAM, SSX4, SSX1, PYGM, HOXD10, PGPEP1L, TAS2R42, TAS2R41, MMP10, BANF2, IL33, GTSF1L,
AMACR, ACSM2B, GCSAML, KRTAP9-2, KRTAP9-3, CEACAM21, OR4M1, KLHL21, IL17D, IL17F, IL17A, OR1G1, NLRP4, NLRP8, ASCL1, DEFB126, CACNG3, MAGEC1, MAGEC3, MAGEC2, HELZ2, CD226, APOA5, MNX1, AMPD1,
MRGPRX4, MRGPRX2, PITX1, CD3D, CD3E, CD22, KRTAP13-4, KRTAP13-1, KRTAP13-2, WFDC11, WFDC12, RBP3, RBP4, ANXA2R, DSPP, HOXB6, HOXB4, NR2F1, OR4C45, KRTAP20-2, SNAI2, MS4A6A, KRTAP4-9, KRTAP4-8, KRTAP12-3,
KRTAP12-2, KRTAP12-4, BTBD16, RNASE3, RNASE2, RNASE9, FGF7, FGF3, NPS, CLCF1, NKX2-8, ARSH, EPHB3, XAGE5, XAGE3, MC2R, TMEM132C, IL18R1, RXRG, RTP2, ITIH1, MAS1, OR4P4, LUZP4, OR5AN1,
GRP, TMC4, CPLX3, CPLX4, AIRE, TUBG1, PRAMEF5, CLCN6, LGALS4, KLHDC8B, TAS2R13, VSX1, DIO3, BHMT2, SLC37A2, B3GNT6, DDX28, GIMD1, MUC22, GPR101, C1GALT1C1L, GNRH2, WNT8A, NPIPA8, COL15A1,
PELP1, S100A8, S100A7, GNG13, OR1D5, DLL4, TCP11, CCDC38, TMEM89, IVL, OCSTAMP, F9, CPSF6, CELA1, OR7A17, KCNE1, USP13, SMIM9, PPIAL4G, OR51L1, OR52B4, GPHB5, TMEM217, COX15, OR5AR1,
PRLH, TMEM71, MS4A18, EDDM3A, OR1L3, FSCN2, GNAT1, GNAT3, ZNF558, CACNG1, DEFB121, OR13C8, OR13C9, C3orf22, TNFRSF4, INS, TPSD1, ADAMTSL4, LY6G6F, POSTN, UBE2U, KRTAP4-11, C9orf72, F8A3, SPRR1A,
SPRR1B, DEFB106A, OR13D1, ANKRD34A, ANKRD34C, OR12D3, SLC39A2, TCAF2, OR51D1, LYZL6, CA6, PECAM1, GIMAP2, FBXO4, CCDC85C, CRCT1, DIRAS2, SSTR4, FABP4, GRIA2, NPY5R, OPRL1, TLX1, RSPO3, TUBB8,
OLFM4, UCN3, ZNF716, ASB12, XCL1, GDNF, SIGLEC6, FOLR2, FOLR3, LILRB5, LILRB4, SULT1A4, ESX1, CD300C, APOA4, SLC15A4, PAX5, PAX9, MBD3L3, MBD3L5, OR6M1, KCNJ1, NIP7, HBA1, UCP1,
FFAR4, TKTL1, OR4K1, OR4K2, FOXI1, ELSPBP1, CCL1, PERM1, SKOR1, PTAFR, CSH1, ZBTB48, AZGP1, CRISP1, TCHH, RIMBP3, CASP5, TOMM20L, KRT23, PNMA5, OR2B2, OR2B6, IFNAR1, SOX18, SOX17,
CILP, OR5K4, FOXA2, INSM2, CELA3A, UGT1A8, MUC2, DNASE1L2, DNASE1L3, MAGEA3, TEX13A, OR13F1, NXPH2, CAMP, TXNDC8, TMEM176A, TMEM176B, SPATA31A5, MC4R, ASPDH, CD14, CD19, OR4F15, OR8A1, PRR23C,
OR51G1, SERPINA12, SERPINA11, KRTAP27-1, NPPB, ADGRE1, PI16, CTRC, TRH, MS4A4E, OR1I1, E4F1, CHRND, USP26, LCE1E, LCE1B, TREM1, UCN, CARD16, SLC6A1, SLC6A7, SLC6A5, MED29, EPN1, LAX1,
LRRD1, NAPSA, RBM19, SELPLG, LILRA1, SRMS, DEFB103A, CT47B1, COL20A1, FOLR1, FOXQ1, CCDC116, FRG2, OR1Q1, KRTAP10-10, TPBGL, CFHR4, CFHR5, FOXL1, HABP2, ZNF581, PIGR, PIGW, NCBP2L, FABP9,
PRLHR, P2RY4, ACR, HAAO, SYCP2, MCEMP1, SLC22A16, CES1, KBTBD13, FFAR3, TBX20, RAET1L, PRB1, NDUFS3, DNMT3L, PRKAG3, OR2A2, PTTG2, LIPC, CD300LG, HDC, OR10AD1, ACTL9, SLFN14, FOXD1,
NKX2-2, NKX2-3, NKX2-1, NKX2-5, KLHL33, PRB4, GGTLC3, C5orf52, APCS, TUBA3D, VIT, CLDN2, MAGEB3, MAGEB4, PANX3, ITK, NAGPA, AMBN, VSX2, OR7C2, OR6C2, OR6C4, ZSWIM2, OR2J1, IL31RA,
GAST, FCGR2B, COL6A6, CBLN4, KRTAP22-1, HOXC4, HOXC6, OR4F6, OR4F5, MSX2, NPIPB9, TACSTD2, S1PR2, IL3, TLR4, AWAT1, OR6K3, OR6K6, SPATA31D3, SPATA31D1, RUNX3, APOBEC4, SLC9A7, LYLDT1, TBX5,
TMEM38B, FAP, C1QL4, GLP2R, PRR18, MYOC, SLC12A3, TCF23, ARMS2, GJD4, FOXI2, S100P, CASP14, PGLYRP3, PGLYRP2, PGLYRP4, PCK1, RBM48, KRTAP15-1, IL1R2, FMR1NB, ARMC12, MFRP, LRRC70, ASIC4,
PCDHGC4, PCDHGC5, OR13H1, OR2L13, CSF2, CNTN6, TXNRD1, CNGA2, CNGA3, SDR16C5, CSAG1, KL, GATA5, GATA2, HNRNPCL2, HTR3B, FCAMR, C15orf62, OR2F2, OR51M1, SPATA25, SERPINA7, RTL1, MYL10, FCMR,
DOK2, ACTL6A, FOXC2, FOXC1, OR1C1, CYLC1, ADRB3, RPL24, UGT1A10, PROX2, ABCC12, OR52R1, KLHDC7B, SLC1A2, LELP1, TBC1D3H, CEACAM3, CEACAM8, SPRR2D, SPRR2G, STX11, OR9G4, TMIGD1, OR2T6, AMY1A,
AMY1B, BMP10, BMP15, ZNF221, CXCL13, ZG16, ADGRG3, VN1R2, MYH1, MYH8, CADM1, ALX1, GK2, HBG2, TRAPPC3L, CMA1, TAS2R60, TYROBP, BEND2, MCHR2, OR10H5, GBP7, OR6N1, STATH, LOC647264,
ALDOB, SFTPA2, EIF2S3B, NECTIN4, NARS1, CARMIL2, FDX2, CRYBG2, PPP4R3A, XAGE1A, RAB6D, TCIM, GASK1B, RIGI, LORICRIN, TMEM268, TASL, ANKRD40CL, ACOD1, DNAAF8, TRARG1, CGB3, MPIG6B, FREY1, H3-4,
FAM236D, FAM90A10, PRAMEF33, CBLL2, H2AB1, MEIOSIN, TUBB8B, CD8B2, SRARP, MDFIC2, ZNF593OS, TMA7B, LOC124904411, LOC128125822, C17orf113, CIMIP3, RAB4A-AS1, LNCOG, LY6S-AS1, RNF228, SMIM32, MBD3L2B, TEX51, FAM90A7, KPLCE,
SPMAP2, SSU72L2, OR2I1, CCNYL1B, SPATA31F1, CIMIP1, CIMAP1A, OR51C1, LOC112267897, DRC5, SPMIP7, SPMIP1, DRC11L, FAM90A11, GOLGA6L24, SCPPPQ1, FAM90A20, CATSPERQ, OR5D3, H2BN1, KRABD1, TMEM276-ZFTRAF1, SAXO3, LOC107986768, LOC124909439
